Organism: Homo sapiens
Source: Enrichr library Disease Perturbations from GEO
Set type: genes differentially expressed in disease samples or models against controls
Resource: http://www.ncbi.nlm.nih.gov/geo/

Up-regulated or higher (341):
ABCA1, ABLIM3, ADAP2, ADGRG1, ADM, AEBP1, AGAP1, AHSA1, AIF1, AJAP1, AKR1C3, AMD1, ANKRD36B, ANKRD37, ANXA1, APLNR, APOC1, APOE, ARAP2, ARHGAP33, ARHGEF25, ARID4B, ASB6, ATCAY, ATP1B1,
ATP2B4, B3GAT1, B4GALT2, BAG3, BCAR1, BCHE, BMP7, BOK, BRPF1, BST2, BTBD17, BTBD9, C14orf119, C1QB, C1QC, C1QTNF4, CACNA1G, CADM1, CALB2, CALN1, CAMKK2, CARHSP1, CBX1, CBX5, CCDC167,
CCDC50, CD14, CD44, CD82, CDC14B, CDIP1, CDKN1A, CEBPA, CEBPD, CELF3, CENPV, CERS5, CFDP1, CIC, CKS2, CLEC4G, CLEC4GP1, CLIC1, CLN8, CLYBL, CMTM7, CNR1, COL20A1, COLGALT1, COMMD7,
CPEB4, CPLX3, CPNE3, CPNE6, CPVL, CUX1, CX3CL1, CXADR, CXCL16, DDIT3, DDIT4, DEPP1, DFFA, DLG2, DLG4, DMD, DNAJA1, DNAJB1, DNAJB14, DNAJB5, DNAJC15, DPYSL3, DTNA, DUSP14, DUSP23,
DUSP5, DUSP8, DYRK2, DZIP1, EEF1G, EGR1, EIF2AK2, ELK1, ERC1, ERGIC1, FABP7, FAM111A, FAM181A, FAM181B, FBLN2, FBXL7, FCGBP, FKBP1A, FXR2, FYN, GABRB3, GADD45G, GJC2, GNA11, GNG4,
GNL3L, GOLGA7B, GPR68, H2AC20, H2AC25, H2BC12, H2BC21, H2BC5, HBA2, HES4, HIPK2, HLA-A, HLA-DPA1, HSP90B1, HSPA1A, HSPA1B, HSPA5, HSPB1, ID3, IFI6, IFNAR1, IFRD1, IGFBP5, IGFBP7, INPPL1,
ISG20L2, ISOC2, ITGB2, JUN, KCNG1, KCNJ16, KCNK12, KCNK3, KCNN3, KIF21B, LAMA5, LCP1, LRRN1, LSAMP, LY96, LYN, LYPD1, M6PR, MAF, MAPT, MARCKSL1, MCL1, MDK, MERTK, METRN,
MFGE8, MGP, MKNK2, MLLT6, MMD, MN1, MOB3C, MOK, MRPL52, MSX1, MTMR11, MXD4, MYCL, MYO16, MYT1, NBPF10, NBPF9, NCAN, NDRG2, NECAP2, NECTIN3, NEU4, NFAT5, NFKBIZ, NGFR,
NIBAN2, NQO1, NR1D2, NR2F1, NR4A2, NTSR2, NUDT3, OLIG2, OLR1, P4HA1, PABPC4, PAK6, PARP8, PC, PDE9A, PDGFA, PDGFRA, PDIA6, PHACTR1, PIK3R2, PIP5K1C, PLCB4, PLCD3, PLCH2, PLOD1,
PLOD3, PLPPR1, PLXDC2, PNP, PNPO, PPP1R1A, PPP1R3C, PREX1, PRKAR1A, PTPRZ1, RAB11FIP4, RAB23, RAB5A, RALGDS, RAVER2, RBM12B, RBM14, RGMA, RGS2, RHPN2, RIMS4, RORA, RPL12, RPRM, RPS9,
RRAGD, RRP15, RRP7A, RYBP, S100A10, SARM1, SBDSP1, SCMH1, SDF2L1, SDSL, SERPINA3, SERTAD1, SERTAD2, SFMBT2, SH2B3, SH3GLB1, SLC15A3, SLC16A9, SLC2A5, SLC35C1, SLC39A6, SLC75A1, SLF1, SLX4IP, SNPH,
SNRPD3, SOX4, SPATA20, SPIN1, SPIN2B, SPPL2A, SPTBN1, STIM1, STIP1, STK40, STMN4, SYMPK, TAGLN2, TBC1D23, TBC1D24, TCEA3, TENM3, TENT5A, TGFBRAP1, TGM2, THBS4, TIAM1, TIMM10, TIMP1, TKT,
TMED9, TMEM132A, TMEM74, TNFRSF1A, TNPO1, TOB1, TP53TG3, TPST2, TRIB1, TRIO, TSPOAP1, TTC9B, TUBB2B, TYRO3, TYW3, UBE2Z, UBFD1, UGDH, VAMP8, VCAN, VGLL4, VHL, VIM, VPS13C, VPS37B,
VRK3, WAS, WASF2, WDR41, WSCD1, WWC1, YBX1, YBX3, YPEL1, ZBTB40, ZDHHC14, ZHX2, ZNF234, ZNF428, ZNF436, ZRANB2

Down-regulated or lower (259):
ABCB9, ACOT4, ACTA2, ACTL6B, ACTR1B, ACTR6, ADARB2, ADCYAP1, ADHFE1, AKR1C2, ALDH1A3, ALKBH3, AMY2B, APOLD1, ARL6IP1, BAIAP2L2, BEST1, BEX5, BHLHE40, BLVRA, CABP1, CACNA2D3, CADPS, CADPS2, CAP2,
CBS, CCDC184, CCDC25, CCN2, CCZ1B, CD24, CD34, CERCAM, CHCHD4, CHGA, CHGB, CHURC1, CIRBP, CITED2, CNDP1, COA1, COL9A2, COX7A1, CPLX1, CTIF, CUTC, CYB5R2, DCTN6, DHRS11, DNM1,
DUSP1, DYNC1I1, DYSF, EID1, EIF1AY, EIF2AK1, EPS15, ESAM, ESYT1, ETNPPL, ETS2, EXOC3, FAAH, FADS1, FAM131B, FAM241B, FBLN7, FH, FUNDC1, GABRG2, GAD1, GAD2, GFRA2, GJB6, GLDN,
GLMN, GMPR2, GOLGA8B, GOLGB1, GPIHBP1, GPRASP2, GPX3, GRM8, GRPEL2, GSTT1, HACL1, HAPLN4, HARS1, HSD17B6, HYLS1, ICA1, IDH3A, IDH3B, IDNK, IFI27, IMPA1, IPCEF1, IQGAP1, ITCH, JADE1,
KCNAB1, KCTD9, KDM5D, KIFBP, KLF2, KLHDC9, KYAT3, LARP6, LGI3, LIAT1, LPL, LRFN5, LSS, MAG, MAP2K1, MARF1, MAU2, MED6, MFF, MID1IP1, MIX23, MPC1, MRAP2, MRI1, MRPL2,
MRPS30, MT1M, MX1, MYH11, MYL5, MYO10, MYO5C, MYOM2, MYOZ3, MYRIP, NAA80, NAP1L5, NAPB, NBEA, NCALD, NECAB1, NEFH, NET1, NINJ2, NIPSNAP2, NLGN4Y, NME5, NNAT, NOTCH3, NSF,
NSG1, NT5DC2, NUAK1, OGDHL, OLA1, OPALIN, OVGP1, OXR1, PAK1, PAQR8, PARL, PCDHB4, PDP1, PFKP, PIAS2, PIK3IP1, PKD2, PLA2G4C, PLBD2, PLCXD3, PLEKHH1, PLPP6, PMP22, PNMA3, PNMA6A,
PNPLA7, PPARGC1A, PPP1R14A, PPP3CA, PRC1, PREPL, PSMD12, PSMG1, PTK2B, PTPRT, PVALB, RASA1, RCAN2, RELL2, RGS7, RHBDL3, RNASE1, RNF113A, RPS26, RPS4Y1, RPS6KC1, RWDD2A, SAMD14, SAR1A, SCD,
SCN1B, SDHAF3, SEC62, SGSH, SH3GL2, SHD, SLC18B1, SLC25A12, SLC25A27, SLC33A2, SLC35B2, SLC45A1, SLC6A15, SLC6A17, SLX1A, SNCG, SNORC, SRP72, ST8SIA5, STAC2, STAMBPL1, STEAP2, STN1, SVOP, SYT13,
TAGLN, TARBP1, TBC1D7, TM4SF18, TM7SF2, TMEM25, TMEM91, TMTC4, TMUB2, TMX4, TOX2, TPK1, TPM2, TPPP3, TRIL, TUBGCP5, TYMSOS, UCHL5, USP11, UTP4, UTY, VAMP1, VAT1L, VGF, VIP,
VPS13D, VSNL1, VWF, XRCC1, YEATS4, ZNF175, ZNF365, ZNF385B, ZNF536

Gene set: autism spectrum disorder DOID-0060041 human GSE28521 sample 1040
Study: GSE28521
